A549 MOCETINOSTAT 100NM 72H
Homo sapiens, Enrichr library Sciplex Drug Perturbation Signatures 2025

Set type: genes differentially expressed after treatment with a drug or compound
Resource: https://jaspar.elixir.no/

Up-regulated or higher (500):
TMOD3 AGFG1 PPP3CB CCDC146 SFT2D2 APBB2 SEMA3C TRERF1 CEACAM1 FNDC3B CEP126 IL18 ACTG1 DLG1 TRAM1 G2E3 HELLS PARM1 HERC2 TENM3 CSTPP1 KDM5B GCNT3 LPIN2 NCOA3
TNKS2 ARHGEF28 MACROH2A1 QSER1 SCARB1 EVA1C SPIDR EIF3E TMPRSS4 SLC35F3 SMURF1 ANKRD11 LASP1 SCAPER ELOF1 MPRIP CD55 ABCC3 HSP90B1 MKLN1 EEF2 METTL15 ILKAP PLD5 PCMTD1
PON2 ZSWIM7 NDRG1 TMEM165 FGA EXOC6 NRAS LINGO2 ABHD3 DPYD ST3GAL5 NFIA TRA2A FBXW7 OTUD7B KLF5 RHPN2 BCAS1 BTBD7 LAMB1 SLC35F5 MAST2 FUBP1 KLF6 MED13L
WDR11 THSD7A PHLPP1 FAM114A1 UBE2K ARF4 PRKCH HNRNPA2B1 TBC1D8 IGF2BP3 CRIM1 PCED1B ATF4 EGFR GPCPD1 PATJ CREB3L2 NAP1L1 USP49 CP USP9X RPN1 THSD4 MINDY2 CYP24A1
TRPC4AP AP2A2 ERC2 TM9SF3 FGD6 FOXP1 KLF7 COPB1 ABL2 NUFIP2 RPS6KA3 NUMB MRPS5 FBXO11 TSPAN14 UBE3C DAPK1 GFPT1 CNTNAP3 CACNA1D KANSL1 PRKD2 VPS35 FAM107B SFPQ
WSB1 TBC1D15 ELL2 ITPRID2 SPATA6L CNTN1 PARD6B STX16 CFDP1 PDZD8 PPP1R21 ANXA4 TMEM156 UBE4B SNX9 SLC2A3 RPS15 ETHE1 PAIP2 SWAP70 ATP9A FNBP4 PUS1 CYBRD1 ARID2
RNF217 ITGB4 DUSP4 PCBP2 FCGBP RFX3 XIAP ITGAV PLEKHA5 DUSP5 USP34 ZNF33A TANC1 SBF2 SSH1 UBE2H DNAJC7 CNOT2 NR4A1 PTPRJ SPPL3 THRAP3 RRBP1 PTPN11 LPGAT1
MFHAS1 RUSC2 MAML3 MTHFD1L PDE8A PTGR1 CYB5B SMIM14 TSPAN15 PBX1 DYNLT1 MAPK6 RMND5A RAB3GAP1 MYO1D NAA35 ZKSCAN1 FAF2 GNB5 ZNF565 PRPF38B ZBTB41 EIF3A TNS4 TANC2
SPRED2 ZNF148 SFTPA2 ITGB1 TACC1 RFX2 CSNK1D TANK XPC NBEAL1 HIP1 NIPSNAP2 TENT2 AHCTF1 TRIM66 ZNF367 PLA2G4A FER AKR1C2 MELTF KMT5B TNPO1 DENND5B DSCAML1 OGA
ENTPD5 KLHL5 ZBTB1 CCNT1 MAP3K20 FOSL1 EML4 KMT2E PRKD1 EXOC4 FZR1 FRYL CLU SMURF2 ZFP36L1 TNFRSF10B FRMD8 CRLS1 TRA2B MUC5B JAK1 SMAD2 ULK1 CAMK2D AVPI1
NINL PTPRF ARIH1 JADE1 RPRD2 ZYG11B ALDH3A2 TESK2 SLC7A11 UBE2D2 BASP1 TNS3 LTBP4 ALCAM VIRMA HIBADH AKT3 BNIP3L LIMS1 DHX36 VEZT KYNU PDXK NXN SND1
COPA ZNF638 ZNRF3 BMERB1 HOMER2 UTY NCOA7 HSPA9 NBEA MIB1 PLCB4 MLXIP FILIP1 PDIA3 RPS11 XPOT IPO7 CORO1C THOC2 SDCCAG8 MED27 COL5A2 RTN4RL2 RBMS2 RBM39
HEATR5A SESTD1 CFAP36 WASF2 RNF170 PPP1R13L TPM4 TEAD1 MEGF9 DGKD NDFIP2 BLTP1 CDC42BPB PLPP1 ABCC4 PSEN1 CRTC3 PTP4A1 TM4SF20 BTBD9 RERE AP2B1 TTC28 OSBPL10 TACC2
UGCG VAPB SH3RF2 UBXN7 MICU1 NNMT SLC25A33 DDX5 RSL1D1 PTPN14 TBL1XR1 PTGS2 MARK3 AIG1 ETFA FNBP1L KIF16B MFSD6 PRKN PLS1 RHOQ DFFA GPRC5A IKBIP TJP1
HM13 FGG PUM1 ANK3 SYNE2 SKI PDK4 RHOT1 ANKLE2 BAIAP2L1 MEF2D ESYT2 CNKSR2 ANKRD18B HNRNPC ADAMTS10 MTUS1 CAV1 NUP35 TTBK2 SMC6 SLC6A4 WIPF1 RPTOR PAPPA
TGIF1 CNNM2 PRRC2C TRIO ARHGAP26 PDIA5 FNIP2 RNF24 LRCH3 MUC5AC ILF3 HSPG2 TPM1 ATXN3 SPIRE1 RAI14 TGFBR3 LATS2 SKAP2 MAP4K4 FGB RICTOR RPS3 WDR72 INVS
NUP37 PRKCA ALPK2 MBD5 BICC1 UTRN MAGI2 ARPC5 RNF145 PIKFYVE TKT FCHSD2 GLS2 CUX1 MLLT3 DHX9 CADM2 RIOK3 RHOBTB1 HNRNPUL1 DIP2C TNFRSF21 VGLL4 TMEM41B UNC13A
PLAUR LIMA1 P3H2 SLC38A1 TNFRSF10D METAP2 MCU TAOK3 MACROD2 MYO1E MORF4L2 ARRB1 PRKCSH BCLAF3 VAC14 ERRFI1 COG2 DDX46 COA1 GCC2 EHBP1 TRIB3 MRPL13 SH3KBP1 DSTN
LRBA FBXL20 SP3 RALGAPA2 PTMA RNF149 TFPI HDAC4 HDAC9 RAB1A RDH10 RACK1 GALK2 NR4A3 RPL13A CPSF3 WASHC4 LRMDA GK5 MED14 FA2H HNF1A NEDD9 USP53 MARCHF8
PALLD NARS2 RNF19A DIDO1 PTPRN2 CYSTM1 SUMO2 DHTKD1 VCL NR2C1 DNA2 YWHAE TGFB2 PHLPP2 CASK RPS9 TNPO3 DIAPH2 AGR2 KIAA0319 LITAF DCBLD2 HIF1A RRP7A B4GALT1

Down-regulated or lower (500):
ARL15, ERBIN, ZRANB3, SIPA1L3, CPLX2, DPP8, CCDC138, ZNF532, EFNA5, HACD3, PROCR, ARID1B, EIF4B, ATG7, RPL19, CES2, KPNA6, PRKCE, PEAK1, RAB10, CKAP4, CNNM1, AKR1C3, ACACA, ATP6AP2,
SLC7A5, PSPH, COL4A4, TLE1, KRT18, SAMD4B, DDHD1, ATAD2B, FTL, CARMIL1, SHARPIN, RPS20, FAM222B, LRPAP1, CYRIB, SERINC5, LOC112694756, LIN9, S100A4, RABEPK, TSC22D2, BAZ1B, CNOT6, EPHX1, CBFA2T2,
ABCC1, ZDHHC20, EPHA6, ZSCAN5A, RPL28, RSU1, PLEKHA6, CEP20, PRKDC, TMPO, PITPNC1, RPL30, XRCC6, B4GALT5, NUP98, RAPGEF1, DIAPH3, NRCAM, TMEM117, PDE3A, PA2G4, RAD18, ZNF398, FANCA, MARCKS,
KTN1, DHX32, CTBP2, PROC, GTF2IRD1, MTCL2, MSH2, AKAP12, LCLAT1, ARHGAP1, ANP32A, LRRFIP1, SCAMP2, SFXN5, STAU1, TBC1D14, RPL38, ASH1L, MPHOSPH9, CPNE8, CCAR1, COLGALT1, NUP205, KRT19, ASXL1,
UTP20, NUCKS1, SLC45A4, TPI1, CDR2, RAP1B, PPP4R3B, CLASP2, TRPM7, SET, PRR11, HNRNPF, IRS2, NR2F2, LRP10, RAD51B, XRCC5, LAMA5, IL6ST, LETMD1, MAP7, GPR39, DLGAP5, ARHGAP21, SMG1,
CEP152, CPEB2, REV3L, UBE2O, MTA3, SLC1A5, PTGES2, HSP90AA1, CRY1, CAPZB, ASAP1, PRDX1, FHIP2A, CCT5, VKORC1L1, ALDH1A1, E2F3, TMEM245, PARVA, TRIM37, SLC12A2, ANKRD10, RBFOX3, STX8, TBC1D22A,
FLNB, NAT10, TMED9, TXN2, CACUL1, NFIB, CYBA, TUBB, AHNAK2, XPO7, NOL10, PTPRA, MKI67, STK32B, BRCA1, SQSTM1, PKP4, CAPNS1, FAM234A, IGF1R, MSRB3, PUM2, APP, TAGLN2, TFDP2,
KSR1, ASPH, DMTF1, SCAMP3, RANBP17, CLINT1, PCDH9, PPP1R13B, ZFYVE16, MPP3, WWTR1, YY1, SLC20A2, PHACTR4, PGRMC1, TRIP12, TSC22D1, SGMS1, WDHD1, TCTN3, FARS2, MUSK, TCF25, EGLN1, SMG6,
CD81, SIK2, TOB1, PTPRG, IWS1, XRN2, POLR2B, ATP5MC2, FADS2, CALR, SCFD2, ANKFY1, POLR1B, C2CD3, PRPSAP2, ADGRG6, EXT1, EMC10, SGCD, KRT81, KANK1, PCDHB16, PPM1G, GLG1, PHC2,
NQO1, RPL35, EFTUD2, MELK, RBM26, AGPAT5, PDE10A, SEPTIN9, ACBD3, RPN2, GRB2, ULK4, MORC4, RECQL, ARL6IP1, ATXN7L1, NCAPD2, TMEM97, BICD1, TMSB10, UBXN4, GCLM, ECE1, SPG11, LPP,
ITSN2, ADAR, KPNA3, ZSWIM6, EEIG1, ITGA6, ZMYM5, SPG21, ASPM, FBXW8, UBA2, PRRC2B, LAPTM4B, JMJD1C, ALDH3A1, CNTNAP3B, HGSNAT, NR6A1, OLA1, NFE2L1, RILPL1, PNPT1, LMNA, ZNFX1, GNPDA1,
PRSS23, SHMT1, UBL4A, R3HDM1, SIDT1, HP1BP3, DTNB, DST, FTO, CHD9, ZBTB20, BZW2, ATRN, RPS6KB1, EIF3I, CLPTM1, PACSIN2, ALG8, CUEDC1, PRR14L, PLIN4, RDH11, AP3B1, PIK3C2A, DDX55,
BPTF, MBNL1, ADCY8, GMDS, GBE1, DENND4A, TPT1, TMBIM6, GPS2, SIK3, AKR1B10, IGFBP3, TXNRD1, ADCY9, CCDC91, NSMAF, FAF1, ELF2, ANTXR1, CFH, NBDY, ENO1, ARHGAP35, FAR1, VPS53,
NHSL1, MLPH, NVL, SLC16A4, FN1, ZFYVE9, HECTD1, GGNBP2, PBX3, IGSF11, GSPT1, RABEP1, TMEM192, RUNX1, CA12, ENAH, AKR1C1, DNMT1, APRT, MLLT10, UCK2, EIF4G1, EIF5AL1, MGAT5, NSMCE2,
KPNB1, MYCBP2, KDELR1, TBC1D31, SCAI, MZT2B, SYNE1, S100A10, TTC23, ROBO1, PKM, FASN, MTREX, KIF18B, GCLC, SLC35B4, ALDH3B1, ABTB3, VDAC2, MSI2, RASAL2, RPL7L1, EIF4G3, TCF7L2, TANGO6,
GALNT15, STIP1, TLK1, MCM4, DDAH1, GLP2R, MEIS2, POLK, KRT8, MGST1, CTSD, ABCC2, BCAS3, PTMS, FOXK2, THADA, P4HB, BSG, SYNGAP1, UGDH, LRRK2, TATDN1, BOD1L1, ZNF592, NR3C1,
SLC31A1, GPHN, GPX2, MCM3AP, NEO1, PFN1, SBNO1, AHCYL2, CIP2A, WWOX, DHX34, XPO1, MRPS34, TALDO1, CEP192, NAA25, SLC2A6, CST3, VIM, SMARCA5, POLR2L, ATP1B1, PDSS1, SIN3A, CSGALNACT1,
ALMS1, ARID4B, PPP4R1, SRC, UBE2G1, RPS19, FXYD5, GALNT11, LMBR1, KIF1B, PHKB, GAPDH, CREBBP, HSPA5, CBX5, TTC13, DYNC1H1, RNASE3, MYOF, LAMC1, NRP1, QRICH1, HECW1, TPR, CCND1,
SERBP1, BRI3BP, SPATS2, KRT7, PARD3, DNMBP, RAB14, CYTH3, ABL1, TAF3, TOMM70, CNOT4, PPP1R9A, MAVS, HMGCS1, BAZ2B, CENPF, CYFIP1, GPATCH8, UBR5, DENND1A, CSE1L, BAMBI, TSC2, ZFR,
RPS2, ROCK2, UBAP2L, SYNGR2, FRMD3, PUM3, IQGAP2, ST6GAL2, ALDH7A1, EBF1, PHGDH, CLTCL1, COX8A, ACTN4, URI1, LDLRAD3, SPTBN1, CRADD, PLEC, RPLP1, TAF15, NME7, BLTP2, MSH3, BIRC6
